Organism: Homo sapiens
Source: CM4AI KOLF21J CRISPRi Gene Perturbation Atlas, Harmonizome

Up-regulated genes (259):
AANAT, ABCB5, ADAT3, ADCYAP1R1, ADGRD1, ADM5, AFP, AGAP2, AHSG, ALOX12B, ANGPTL2, ANGPTL8, ANKRD1, ANXA9, AQP4, AQP7, ARL13B, ARMH2, ASB4, ASB5, ASIC3, ATF6, B3GALT1, B3GNT8, BARX2,
C17orf107, C2orf66, C7, C8orf48, CA5A, CATIP, CCDC144A, CCDC152, CCDC190, CCDC83, CCDC9B, CCIN, CCR3, CD226, CDH10, CDH15, CDK17, CDKAL1, CHCT1, CHIT1, CIMAP3, CIROZ, CPLX2, CPSF4L, CRH,
CSF1R, CXorf65, CYP26A1, DAO, DCAF5, DEDD, DLL4, DLX4, DMBT1, DMRT3, DMRTC1B, DNAH8, DNASE1L2, DUSP22, DUSP8, DYNAP, EEF1AKMT3, EIF4E1B, ELOA2, EMC7, ENKUR, ENTPD2, EPO, ERVW-1, EXOSC9,
FAM153A, FAM209B, FAM81A, FAM81B, FER1L6, FGF17, FIBIN, FLI1, FSIP1, FUZ, GABRA1, GABRR3, GALNT15, GATA4, GBP4, GFM1, GIPC3, GLT6D1, GMNC, GNL3, GOLGA6B, GPATCH2L, GPR22, GSTT2, GTF2IRD1,
GYPB, H4C3, HHATL, HPR, HSPB6, IFITM10, IGFL2, IGFL4, IL10RA, IRGM, ITGAD, ITGB3, ITIH6, ITPKA, KCNN4, LEF1, LGALS3, LGALS9, LIMS2, LMCD1, LOC124903317, LPA, LPAR5, LRRC53, LRRC74B,
LRTM3, MAB21L3, MATN4, MEIS1, MGRN1, MLX, MMP20, MMS22L, MS4A4E, MSR1, MSRB3, MT1A, MYH15, MZB1, NBPF20, NEU4, NFE2, NID1, NOTCH2NLB, NPIPA8, NR4A3, NWD1, OAF, OR10AG1, OR10G3,
OR1B1, OR52N2, OR56A3, OR5V1, OTUD6A, P2RY2, PDZK1, PIP, PLCZ1, PLEKHO2, PLET1, POLR2K, PPP2R3A, PPP3CA, PRDM16, PRSS51, PSKH2, PSMB8, PTCHD4, PTGER2, PTH, RAB36, RAD51D, RAMAC, RANBP17,
RASA4, RFX6, RGPD3, RHBDF1, RMND5B, ROBO4, RPIA, RSPH10B, RTP3, RXFP1, SDR9C7, SEMA3D, SEPTIN14, SERPINB5, SERPINI2, SFXN5, SIM2, SLC25A45, SLC26A9, SLC30A4, SLC38A4, SLC52A1, SLC6A2, SMIM22, SMIM43,
SNX31, SPATA31H1, SPDYE2B, SPI1, SPOCK2, SRD5A2, SSR3, ST18, STAG1, STAR, STK40, STMND1, STRC, STT3B, STX6, SULT1A4, TAF2, TAF9B, TBC1D21, TBC1D3B, TCHH, TCN1, TCOF1, TEX19, TGM2,
TLR7, TMC8, TMEM132E, TMEM167A, TMEM217, TMEM238L, TMIGD2, TMLHE, TMPRSS13, TMPRSS4, TPPP2, TPPP3, TRIM23, TRIM29, TRIM67, TRPM5, TRPV5, TTLL8, UBA7, UBAP2L, UMOD, VCX2, VN1R1, WAS, WFDC6,
XRCC4, ZAR1L, ZC3H11D, ZDHHC21, ZFP57, ZNF705D, ZNF723, ZPBP, ZSCAN4

Silenced gene: PLAUR
